Organism: Homo sapiens
Source: DSigDB
Evidence: expression signature from Connectivity Map microarrays

Up in HL60 cells (2):
IFIT1, MX1

Up in MCF7 cells (18):
- ATF3 (activating transcription factor 3)
- CXCL10 (C-X-C motif chemokine ligand 10)
- DDIT4 (DNA damage inducible transcript 4)
- DDX60 (DExD/H-box helicase 60)
- EGR3 (early growth response 3)
- IFIT1 (interferon induced protein with tetratricopeptide repeats 1)
- IFIT2 (interferon induced protein with tetratricopeptide repeats 2)
- INHBE (inhibin subunit beta E)
- MAFF (MAF bZIP transcription factor F)
- MYBL1 (MYB proto-oncogene like 1)
- OAS1 (2'-5'-oligoadenylate synthetase 1)
- OASL (2'-5'-oligoadenylate synthetase like)
- PHLDA1 (pleckstrin homology like domain family A member 1)
- PMAIP1 (phorbol-12-myristate-13-acetate-induced protein 1)
- RIGI (RNA sensor RIG-I)
- SLC7A11 (solute carrier family 7 member 11)
- TNFAIP3 (TNF alpha induced protein 3)
- VEGFA (vascular endothelial growth factor A)

Down in PC3 cells (2):
- CALR (calreticulin)
- TRMT2B (tRNA methyltransferase 2B)

Up in PC3 cells (6):
- ARHGEF12 (Rho guanine nucleotide exchange factor 12)
- PPP1R10 (protein phosphatase 1 regulatory subunit 10)
- MPRIP (myosin phosphatase Rho interacting protein)
- BAX (BCL2 associated X, apoptosis regulator)
- HMOX1 (heme oxygenase 1)
- CTSZ (cathepsin Z)

Compound: prasterone
